Econazole_NCI-H2030
Homo sapiens, Harmonizome dataset Tahoe Therapeutics Tahoe 100M Perturbation Atlas

Econazole perturbation in NCI-H2030 cell line (Tahoe Therapeutics)

Set type: drug perturbation
Association: gene-drug perturbation associations by differential expression of gene following drug perturbation
Measurement: gene expression by RNA-seq

Increased expression (100):
MT2A AKAP12 ERRFI1 VIM STAT3 PTMA IGF2 SRGN LDHA IGFBP3 APP TMSB10 BASP1 RPS8 ERO1A MORF4L2 ACTN1 PYGL NFAT5 CALR HSP90AB1 RPS3 EIF1 RPL37A RPS12
PRRC2C ANGPTL4 FLNB ENO1 PFDN2 P4HB RPL23 UBAP2L EIF4A1 CXCL8 GAPDH HSPA8 RPS4X SERF2 RPS17 SRP14 KTN1 SFTPA2 HLA-B NACA S100A6 YY1 RPL26 RPL37 DYNC1H1
HMOX1 CCL5 CAP1 KLF6 NDRG1 RACK1 RPS27 ACBD3 PSMA7 RPL36 BCL2L1 RPL8 FGA SET KRT18 RPS29 EGFR CANX LOC102724023 CALU DDIT4 YWHAG RPL31 ITGA6 STC1
NUCKS1 RPS27A SNX3 PABPC1 KIF5B TPM4 PNN RPS2 HNRNPDL GDI2 RPS14 YBX1 SERINC1 PABPN1 IFITM3 RPL5 PHF20 FLNA CDK2AP2 IFITM2 P4HA1 NOP58 RPL7A HADHA SSB

Decreased expression (100):
- ROBO2 (roundabout guidance receptor 2)
- GRAMD1B (GRAM domain containing 1B)
- TXNRD1 (thioredoxin reductase 1)
- PM20D1 (peptidase M20 domain containing 1)
- DOCK4 (dedicator of cytokinesis 4)
- THSD4 (thrombospondin type 1 domain containing 4)
- HSP90AA1 (heat shock protein 90 alpha family class A member 1)
- PDE4D (phosphodiesterase 4D)
- HSPA5 (heat shock protein family A (Hsp70) member 5)
- ASPH (aspartate beta-hydroxylase)
- SEMA3C (semaphorin 3C)
- KYNU (kynureninase)
- GLIS3 (GLIS family zinc finger 3)
- SVIL (supervillin)
- FTH1 (ferritin heavy chain 1)
- MAML3 (mastermind like transcriptional coactivator 3)
- FNDC3B (fibronectin type III domain containing 3B)
- PTK2 (protein tyrosine kinase 2)
- DSCAM (DS cell adhesion molecule)
- CMIP (c-Maf inducing protein)
- CYP24A1 (cytochrome P450 family 24 subfamily A member 1)
- ZFAND3 (zinc finger AN1-type containing 3)
- BICC1 (BicC family RNA binding protein 1)
- VPS13B (vacuolar protein sorting 13 homolog B)
- PTP4A1 (protein tyrosine phosphatase 4A1)
- MKLN1 (muskelin 1)
- RAD51B (RAD51 paralog B)
- PDLIM5 (PDZ and LIM domain 5)
- OSMR (oncostatin M receptor)
- EDIL3 (EGF like and discoidin domains 3)
- NEGR1 (neuronal growth regulator 1)
- ZNF207 (zinc finger protein 207)
- NAV3 (neuron navigator 3)
- RBM39 (RNA binding motif protein 39)
- GLS2 (glutaminase 2)
- NRG1 (neuregulin 1)
- TTC28 (tetratricopeptide repeat domain 28)
- PHLDA1 (pleckstrin homology like domain family A member 1)
- JMJD1C (jumonji domain containing 1C)
- PARD3 (par-3 family cell polarity regulator)
- USP3 (ubiquitin specific peptidase 3)
- LOC112694756 (uncharaterized LOC112694756)
- AK1 (adenylate kinase 1)
- HIVEP2 (HIVEP zinc finger 2)
- HDAC9 (histone deacetylase 9)
- EFNA5 (ephrin A5)
- WWOX (WW domain containing oxidoreductase)
- MAP3K20 (mitogen-activated protein kinase kinase kinase 20)
- ECT2 (epithelial cell transforming 2)
- EXOC6B (exocyst complex component 6B)
- TFPI2 (tissue factor pathway inhibitor 2)
- SRGAP1 (SLIT-ROBO Rho GTPase activating protein 1)
- GBE1 (1,4-alpha-glucan branching enzyme 1)
- RICTOR (RPTOR independent companion of MTOR complex 2)
- DST (dystonin)
- PITPNC1 (phosphatidylinositol transfer protein cytoplasmic 1)
- GPRC5A (G protein-coupled receptor class C group 5 member A)
- IMMP2L (inner mitochondrial membrane peptidase subunit 2)
- NHSL1 (NHS like 1)
- SLC4A7 (solute carrier family 4 member 7)
- ADGRG6 (adhesion G protein-coupled receptor G6)
- RTN4 (reticulon 4)
- TBL1XR1 (TBL1X/Y related 1)
- CYP1B1 (cytochrome P450 family 1 subfamily B member 1)
- SEMA3A (semaphorin 3A)
- LANCL1 (LanC like glutathione S-transferase 1)
- SLC7A11 (solute carrier family 7 member 11)
- CYRIB (CYFIP related Rac1 interactor B)
- WDR43 (WD repeat domain 43)
- ERBIN (erbb2 interacting protein)
- OLA1 (Obg like ATPase 1)
- LRPPRC (leucine rich pentatricopeptide repeat containing)
- HNRNPA2B1 (heterogeneous nuclear ribonucleoprotein A2/B1)
- ANKRD11 (ankyrin repeat domain 11)
- PARD3B (par-3 family cell polarity regulator beta)
- RFX3 (regulatory factor X3)
- CSGALNACT1 (chondroitin sulfate N-acetylgalactosaminyltransferase 1)
- CNOT1 (CCR4-NOT transcription complex subunit 1)
- EPB41L2 (erythrocyte membrane protein band 4.1 like 2)
- LRMDA (leucine rich melanocyte differentiation associated)
- EGR1 (early growth response 1)
- RPL4 (ribosomal protein L4)
- ZC3HAV1 (zinc finger CCCH-type containing, antiviral 1)
- AGO2 (argonaute RISC catalytic component 2)
- RHEB (Ras homolog, mTORC1 binding)
- RAD21 (RAD21 cohesin complex component)
- ITGB1 (integrin subunit beta 1)
- IFIT2 (interferon induced protein with tetratricopeptide repeats 2)
- PTPRM (protein tyrosine phosphatase receptor type M)
- ANKRD28 (ankyrin repeat domain 28)
- PRKN (parkin RBR E3 ubiquitin protein ligase)
- ASH1L (ASH1 like histone lysine methyltransferase)
- MYOF (myoferlin)
- PFN1 (profilin 1)
- SF3B2 (splicing factor 3b subunit 2)
- NR4A2 (nuclear receptor subfamily 4 group A member 2)
- GNAI1 (G protein subunit alpha i1)
- ADAM9 (ADAM metallopeptidase domain 9)
- EXOC4 (exocyst complex component 4)
- ARHGEF12 (Rho guanine nucleotide exchange factor 12)
